Osimertinib (mesylate)_A-427
Homo sapiens, Harmonizome dataset Tahoe Therapeutics Tahoe 100M Perturbation Atlas

Osimertinib (mesylate) perturbation in A-427 cell line (Tahoe Therapeutics)

Set type: drug perturbation
Association: gene-drug perturbation associations by differential expression of gene following drug perturbation
Measurement: gene expression by RNA-seq

Increased expression (100):
HSP90AB1 EEF2 HSP90AA1 PCBP2 MKI67 ANXA1 ERRFI1 AREG RPS3 SRRM2 ERC1 KIF5B ALDH1A1 PCM1 TPM3 HDGF BNIP3L PRKCI AKAP12 GJA1 HSPA8 HNRNPA1 SFTPA2 TOP2A SPTBN1
PCDH9 P4HA1 FTH1 RAB6A TTC3 HLA-A HSP90B1 EIF4B PTMS TMEM41B SET CPOX RRM2 GFPT1 DCAF7 MARS1 NPM1 CALR HSPA9 SYNE2 IGF2BP3 DNAJC5 KDM2A EHBP1 FAM13B
SPATS2 RPL3 CSNK1A1 ANKRD36 WNK1 ZEB1 SSRP1 PNN HNRNPUL2 KPNA2 CEP70 TAF15 SRRM1 LOC102724023 BRWD3 MCL1 NBR1 JMJD1C HEXIM1 SMG1 EIF5 UHMK1 PITPNC1 PHC3 CKAP5
CEP192 YTHDC1 CCN2 VIM SMC4 P4HB UBC EIF4G1 UNC13A EZR PTGES3 CLDND1 CUBN MYH9 SMC1A DDX46 USP9X TPX2 POLR2B MTCL1 PDK4 FOXM1 PACS1 MAP4K4 APP

Decreased expression (100):
GAPDH SEMA3A PDE4D ERBB4 MGAT4C CELF2 TMSB10 SLC38A2 DCBLD2 ADGRG6 TEAD1 BIRC3 HNRNPA2B1 ACTG1 STARD4 RPS6 RPLP0 TAS2R14 TENM3 HMGA1 PCDH7 NEK7 RPL23 RPS24 ROBO2
BCHE RPLP1 MDM2 PPP6R3 RPL19 EDARADD RPS21 LMO7 TMEM123 IMMP2L MMP12 RPL34 TFPI ZNF217 LRRTM4 PRR16 RPLP2 NLGN1 MARCHF6 TXNRD1 TM4SF1 RPS5 NAP1L1 RPL32 RPS20
RPL5 PDGFC CRISPLD1 FNDC3B RPL12 RPL9 ZFAND3 ANKS1B SQSTM1 MYL12B RPL11 MAPK8 ZBTB20 PCNP FUS IL6ST DPYD ECT2 HMGA2 EXOC6B RIMS2 RPL38 CXADR SCD RPS8
RBMS3 NHSL1 SEMA3C RPS29 MPG ATP11A RPL35A RAP1B TNFRSF10B ITGBL1 GNAS RPS16 ELP4 RPL6 AHNAK RPS15 SYT1 NDUFV2 LOC112694756 RPS10 RPS23 SLC7A11 USP34 TUBB PPP2CA
